# mimosine

Organism: Homo sapiens
Source: DSigDB
Evidence: expression signature from Connectivity Map microarrays

Down in PC3 cells (1):
EEF1D

Up in PC3 cells (12):
OCRL, ARFIP1, CLIC4, CANX, SEC23A, TAF9B, RDX, DDX3X, UBE4B, CCNE2, NOTCH2, TMED2
